Organism: Homo sapiens
Source: CM4AI KOLF21J CRISPRi Gene Perturbation Atlas, Harmonizome

Up-regulated genes (254):
RHOJ, GPATCH4, NFKBIZ, CLDN34, KLK4, FPR1, DMRTC1, TMOD1, SCUBE3, SPMIP10, PTH2R, SFTPA2, LOC124906010, ZNHIT3, NTRK2, PEF1, FOSB, SYTL4, ABCC2, RPL24, PLEKHF1, TMEM100, TDRD10, APBB1IP, ACADSB,
AICDA, HRCT1, SNX20, PLA1A, PTPRF, APOL6, CCDC13, IGFL3, AANAT, NEIL3, LILRB3, THEM6, SLC39A12, ASCL1, LAMP3, CIAPIN1, TPM1, TGM4, ACTA1, AGXT2, TNFRSF13C, LAIR2, CAPSL, CHD1, CHRNA10,
GRIA3, EPPIN, ATP5F1C, IER2, PTP4A1, GPR142, RPS24, MLH1, ASIC4, MINDY4B, MILR1, AWAT1, PRMT2, SPDYE6, SPEF1, FGF10, PIK3R6, RPLP1, LYLDT1, DBI, ZNF132, PDPN, NFKBIB, SLC25A34, ATP6V1G1,
RAMP1, DCDC2B, LHX3, MEX3B, CCNO, ZNF227, OTUD6A, FZD1, STKLD1, IL36G, ATP10B, GJC2, DUSP3, CRIPT, F7, ART4, PRRG2, AIRIM, KCNJ5, BTG1, MYF6, DRC3, SNTG2, NGB, MAPKAP1,
SLC22A11, MNX1, DRC5, TMEM184A, CTRC, NIPAL2, CACNB2, ANXA8, ICAM4, LIPF, MEP1A, CFC1, TSPAN1, BOD1, VTCN1, PCK1, PLPP2, FTL, IL2RB, RPL36, IZUMO1, PRDM7, PMP2, TMEM204, AXIN1,
RTF1, FAM174B, TSPEAR, C2orf78, PET117, TRIP13, APOH, VEGFB, PKDREJ, ALAS2, TRADD, ZC3H12D, GRIN2C, CFAP157, ALDH3A1, DBT, BCO1, ANKRD62, FAM81B, SMIM34, ALG2, PPP1R14C, UBXN10, FGR, ACY3,
SLC35H1, ITGA10, PCDHGB1, ACER2, AIFM1, SLC46A3, SLC34A2, SLCO1C1, SCN2B, LTB, SLC36A3, PPP1R16B, KCNIP3, OR56A4, DTYMK, CYP3A4, OCM, RIMKLB, HES3, LRRC38, TOP6BL, AMDHD1, GATA1, LHX2, S100G,
RAD9B, SYNE3, VCX3A, ZDBF2, CRX, OTOP2, C6orf118, MYADML2, RPL17, SIGLEC16, CRMP1, SMIM42, CYP2A6, TIGD3, COL6A5, NQO2, ATP9B, PAX9, BNIP3L, DHFR, RAG1, EPX, TOMM40, GOLGA8K, ACOT12,
NPR2, LRRN4, CYSLTR1, RANBP3, PAGE2B, COX5A, GOLGA8T, SBK3, GPALPP1, IBSP, GABRA1, APBA1, NOAZFP, CEP41, ENY2, PLEK2, SKOR1, KCND3, N4BP3, TNIP3, PYCR3, PHRF1, UBA1, PMAIP1, VGLL4,
EHD2, TMEM221, UBA2, NLRP1, TUBA4A, RRAS, IGIP, LRIT3, ZNF772, TFEC, INSL6, WDR64, GSTA4, PRB2, MLANA, SOSTDC1, SERINC1, DPEP2, PLD5, STRN, SERTM1, DAO, OOEP, TMEM132D, EDDM3A,
DMRT1, GNA15, WT1, SLC30A5

Silenced gene: C9orf40
